Organism: Homo sapiens
Source: Harmonizome dataset LINCS L1000 CMAP Signatures of Differentially Expressed Genes for Small Molecules
Set type: small molecule perturbation
Association: gene-small molecule associations by differential expression of gene following small molecule perturbation
Measurement: gene expression by L1000 assay

Increased expression (141):
IRF9, RGS2, IFIT1, ACKR3, RAB9A, SYBU, IL1B, TSC22D3, KLF4, PIR, CTSD, SCNN1A, GM2A, PLCB1, ETS2, SYNE2, SULT1A1, HERC6, PTGES, MUC1, SLC1A1, ID2, EFNA1, MVP, CELF2,
KYNU, ATP2B4, NUPR1, H2BC5, ADGRG6, 1060P11.3, CFD, AKR1C1, TM7SF2, TRIM22, TUBA1A, SLPI, LTBP3, AKR1C2, ID3, LAGE3, DEFB1, ALDH3A2, ADIRF, METRN, TMOD1, MX1, GPNMB, TMEM59, JUP,
DUSP1, S100A9, FGB, TACC2, SCPEP1, TCEAL4, PDCD4, IFITM1, RPL31, GAA, C1R, NEBL, AHNAK, KRT19, CFB, COL1A1, MARCHF2, TSPAN13, CPT1A, BST2, TRIM16, IGFBP3, HCAR3, S100A14, AHNAK2,
RARRES1, SKIC8, GULP1, RGS1, OLFML2A, CYP4B1, STS, ELF3, CAPN1, LXN, SULF1, ATF3, ARL6IP5, P4HTM, RETREG1, SIK1, OPTN, PRKAR2B, RAB25, IFI27, PDLIM1, C1S, FOSB, DNAJB2, CYFIP2,
ABLIM1, VAV3, AOPEP, ID1, STOM, GATA3, SOD2, SPINT1, C3, KRT8, PPL, DDR1, MAGEA6, MUC16, MAGEA3, IFI6, SPINT2, ANXA4, H2BC12, SPTSSA, CRIP1, MXRA5, TRIM29, S100P, HSPB8,
ADAM10, PIK3C2B, SERPINF1, MYL9, ISG15, SLC67A1, BLVRB, GSN, WFDC2, TNFSF10, SEL1L3, LAMA5, PECR, CLU, MFAP5, H2AC6

Decreased expression (159):
A2M, ALDH7A1, ANP32E, ANPEP, AREG, ASF1B, ASPM, ATAD2, AURKA, AURKB, AZGP1, BIRC5, BRCA1, BUB1, CAPN2, CCNA2, CCNB2, CCND2, CCNF, CDC20, CDC25A, CDC45, CDC6, CDCA3, CDCA8,
CDK1, CDKN3, CENPA, CENPN, CENPU, CEP55, CKS1B, CKS2, CSE1L, CXCL1, CXCL14, CYP1B1, DBF4, DDAH1, DKK1, DLGAP5, DNAJC9, DONSON, DTL, DUSP4, DUSP6, ECI2, ESPL1, ETV5, EXO1,
EXOSC9, EXT1, EZH2, FABP5, FANCG, FBXO5, FEN1, FOSL1, FOXM1, FST, FZD7, GALNT3, GINS1, GINS2, GTSE1, H2AX, H2AZ1, H4C3, HAT1, HJURP, HMGA2, HMGB2, HMMR, IER3, IGFBP4,
ITGB5, KIF11, KIF14, KIF18B, KIF20A, KIF4A, LBR, LIG1, LMNB1, LMNB2, MAD2L1, MCM10, MCM2, MCM3, MCM4, MCM5, MCM6, MCM7, MELK, MKI67, MSH2, MYBL1, MYBPC1, NAV3, NCAPG,
NCAPH, NDC80, NEIL3, NEK2, NEMP1, NIBAN1, NPY, NT5E, NUSAP1, PARP2, PBK, PCLAF, PCNA, PHGDH, PHLDA1, PHLDA2, PLAT, PLK1, PRC1, PRIM1, PRPF4, PRSS3, PSAT1, RACGAP1, RAD51AP1,
RANBP1, RFC2, RFC3, RFC4, RFC5, RRM1, RRM2, SCGB2A2, SERPINE2, SFRP1, SH2B3, SHCBP1, SLC20A1, SMC4, SPC25, SPDL1, SPRY2, STMN1, SUV39H1, TACC3, TMEM97, TMPO, TNC, TOP2A, TPX2,
TRIP13, TTK, TYMS, UBE2C, UBE2S, UPP1, VRK1, YKT6, ZWINT

Gene set: BRD-K37687095_AZD-8330_MCF10A_24_h_10_um
